Organism: Homo sapiens
Source: Harmonizome dataset CMAP Signatures of Differentially Expressed Genes for Small Molecules
Set type: small molecule perturbation
Association: gene-small molecule associations by differential expression of gene following small molecule perturbation
Measurement: gene expression by microarray

Increased expression (99):
ADAMDEC1, ADGRB2, AFDN, AIM2, AKAP8L, APBB2, AQP4, ARHGAP44, ATP1A3, ATP2C2, BAIAP3, BLK, BUB1, CA9, CADM3, CCZ1, CD5, CD58, CD79A, CD86, CDKL2, CEP295, CHI3L1, CHST5, CLCA1,
CLDN17, CLEC10A, CLEC1A, CLEC4A, COL14A1, CRYGD, CSHL1, DBNDD1, DCT, DGKA, DTNB, DUSP1, ELAVL3, EPHA1, ERG, FCER1A, FGFR1, FRMPD1, GOLGA8A, GPR157, HNRNPDL, IBSP, IGHD, IL9R, INTS15,
ITGA8, JAG1, JUND, KCNH2, KCNJ5, LAT2, LBX1, LDLRAD4, LILRB3, LOC202181, LOC399491, LYVE1, MDM2, MIER2, MTHFR, MTSS2, NNAT, PACRG, PAK4, PARP6, PDGFRA, PHLDB1, PKD1, PLEKHM1, PMEL,
POLDIP3, PPP1R2C, PPP1R7, PTPRH, PTPRS, QTGAL, RAB40A, RAD51, RAP1GAP, RBBP9, RGS9, RHO, RNF126P1, RSU1, RUNX1, SCAND2P, SLC34A2, TBR1, TFAP2B, TNFSF10, TOX3, XYLB, ZFP36L1, ZNF783

Decreased expression (97):
- CD82 (CD82 molecule)
- STIM1 (stromal interaction molecule 1)
- S100A3 (S100 calcium binding protein A3)
- ZNF529 (zinc finger protein 529)
- CIRSR (corepressor of RBPJ and splicing regulator)
- MINDY3 (MINDY lysine 48 deubiquitinase 3)
- ZNF675 (zinc finger protein 675)
- ZNF204P (zinc finger protein 204, pseudogene)
- MACF1 (microtubule actin crosslinking factor 1)
- EDIL3 (EGF like and discoidin domains 3)
- SLC39A7 (solute carrier family 39 member 7)
- ACTR8 (actin related protein 8)
- CATSPERZ (catsper channel auxiliary subunit zeta)
- POTEKP (POTE ankyrin domain family member K, pseudogene)
- RAC3 (Rac family small GTPase 3)
- CA11 (carbonic anhydrase 11 (inactive))
- PER3 (period circadian regulator 3)
- SLC35F6 (solute carrier family 35 member F6)
- ABCA3 (ATP binding cassette subfamily A member 3)
- GNG11 (G protein subunit gamma 11)
- CBX8 (chromobox 8)
- EPHX2 (epoxide hydrolase 2)
- BAG4 (BAG cochaperone 4)
- TCF7L1 (transcription factor 7 like 1)
- TUBGCP5 (tubulin gamma complex component 5)
- PARD6A (par-6 family cell polarity regulator alpha)
- ZNF84 (zinc finger protein 84)
- NFKBIL1 (NFKB inhibitor like 1)
- ETS1 (ETS proto-oncogene 1, transcription factor)
- MX1 (MX dynamin like GTPase 1)
- ASPSCR1 (ASPSCR1 tether for SLC2A4, UBX domain containing)
- GID4 (GID complex subunit 4 homolog)
- TUBA3C (tubulin alpha 3c)
- ARRB2 (arrestin beta 2)
- PARM1 (prostate androgen-regulated mucin-like protein 1)
- DHRS11 (dehydrogenase/reductase 11)
- ETAA1 (ETAA1 activator of ATR kinase)
- RNPEPL1 (arginyl aminopeptidase like 1)
- PRR15L (proline rich 15 like)
- YOD1 (YOD1 deubiquitinase)
- AP4M1 (adaptor related protein complex 4 subunit mu 1)
- NPY1R (neuropeptide Y receptor Y1)
- TNNI3 (troponin I3, cardiac type)
- CCT6B (chaperonin containing TCP1 subunit 6B)
- ARL14 (ARF like GTPase 14)
- EFNA3 (ephrin A3)
- HMGB3P1 (high mobility group box 3 pseudogene 1)
- CBX4 (chromobox 4)
- ZNF37BP (zinc finger protein 37B, pseudogene)
- POLR1F (RNA polymerase I subunit F)
- EN2 (engrailed homeobox 2)
- CFD (complement factor D)
- FZD3 (frizzled class receptor 3)
- PDZK1 (PDZ domain containing 1)
- EPHA4 (EPH receptor A4)
- SNTA1 (syntrophin alpha 1)
- DDX6 (DEAD-box helicase 6)
- PDE6C (phosphodiesterase 6C)
- NUDT13 (nudix hydrolase 13)
- ANKFY1 (ankyrin repeat and FYVE domain containing 1)
- DRC8 (dynein regulatory complex subunit 8)
- PPP4R3B (protein phosphatase 4 regulatory subunit 3B)
- PLEKHO2 (pleckstrin homology domain containing O2)
- ERCC6 (ERCC excision repair 6, chromatin remodeling factor)
- OR2F1 (olfactory receptor family 2 subfamily F member 1)
- RWDD3 (RWD domain containing 3)
- CPNE7 (copine 7)
- POLH (DNA polymerase eta)
- ZBTB6 (zinc finger and BTB domain containing 6)
- CRELD1 (CRELD disulfide isomerase 1)
- PAK3 (p21 (RAC1) activated kinase 3)
- KRT8P12 (keratin 8 pseudogene 12)
- ZMAT5 (zinc finger matrin-type 5)
- PRICKLE3 (prickle planar cell polarity protein 3)
- MB (myoglobin)
- RCBTB1 (RCC1 and BTB domain containing protein 1)
- IL15RA (interleukin 15 receptor subunit alpha)
- OR7E47P (olfactory receptor family 7 subfamily E member 47 pseudogene)
- FIG4 (FIG4 phosphoinositide 5-phosphatase)
- FZD7 (frizzled class receptor 7)
- CEMIP2 (cell migration inducing hyaluronidase 2)
- SLC25A28 (solute carrier family 25 member 28)
- STEAP4 (STEAP4 metalloreductase)
- H3C1 (H3 clustered histone 1)
- RNF44 (ring finger protein 44)
- BEX1 (brain expressed X-linked 1)
- VPS33A (VPS33A core subunit of CORVET and HOPS complexes)
- LOC100286895 (cell division cycle 27 homolog pseudogene)
- TSC22D4 (TSC22 domain family member 4)
- PLEKHA6 (pleckstrin homology domain containing A6)
- CARD8 (caspase recruitment domain family member 8)
- INF2 (inverted formin 2)
- NPM3 (nucleophosmin/nucleoplasmin 3)
- KATNIP (katanin interacting protein)
- SCN8A (sodium voltage-gated channel alpha subunit 8)
- NME5 (NME/NM23 family member 5)
- ADGRG2 (adhesion G protein-coupled receptor G2)

Gene set: gemfibrozil-5069
